CPC006 PC3 6H-BRD-K56411643-10.0
Homo sapiens, Enrichr library LINCS L1000 Chem Pert

Set type: genes differentially expressed after treatment with a drug or compound
Resource: https://clue.io/

Up-regulated or higher (128):
- ABR (ABR activator of RhoGEF and GTPase)
- ADCY2 (adenylate cyclase 2)
- ADH5 (alcohol dehydrogenase 5 (class III), chi polypeptide)
- AK2 (adenylate kinase 2)
- ALDH1A3 (aldehyde dehydrogenase 1 family member A3)
- ALDOB (aldolase, fructose-bisphosphate B)
- AMT (aminomethyltransferase)
- AMZ2 (archaelysin family metallopeptidase 2)
- ANK1 (ankyrin 1)
- ANKMY1 (ankyrin repeat and MYND domain containing 1)
- ANKRA2 (ankyrin repeat family A member 2)
- ANKRD12 (ankyrin repeat domain 12)
- ANP32A (acidic nuclear phosphoprotein 32 family member A)
- AOX1 (aldehyde oxidase 1)
- AP2S1 (adaptor related protein complex 2 subunit sigma 1)
- APOE (apolipoprotein E)
- APOOL (apolipoprotein O like)
- ARHGAP12 (Rho GTPase activating protein 12)
- ARHGEF3 (Rho guanine nucleotide exchange factor 3)
- ASCL3 (achaete-scute family bHLH transcription factor 3)
- ATAD2 (ATPase family AAA domain containing 2)
- ATP1A1 (ATPase Na+/K+ transporting subunit alpha 1)
- AURKB (aurora kinase B)
- BNC2 (basonuclin zinc finger protein 2)
- BSPRY (B-box and SPRY domain containing)
- BTN3A3 (butyrophilin subfamily 3 member A3)
- C11ORF48
- C2CD5 (C2 calcium dependent domain containing 5)
- C5 (complement C5)
- CACNG5 (calcium voltage-gated channel auxiliary subunit gamma 5)
- CALU (calumenin)
- CAPN10 (calpain 10)
- CAPZA2 (capping actin protein of muscle Z-line subunit alpha 2)
- CASKIN2 (CASK interacting protein 2)
- CAV2 (caveolin 2)
- CCL25 (C-C motif chemokine ligand 25)
- CCR3 (C-C motif chemokine receptor 3)
- CD4 (CD4 molecule)
- CD81 (CD81 molecule)
- CD93 (CD93 molecule)
- CDC40 (cell division cycle 40)
- CDH3 (cadherin 3)
- CDHR1 (cadherin related family member 1)
- CDV3 (CDV3 homolog)
- CEP76 (centrosomal protein 76)
- CEP97 (centrosomal protein 97)
- CFH (complement factor H)
- CLCNKB (chloride voltage-gated channel Kb)
- CLN3 (CLN3 lysosomal/endosomal transmembrane protein, battenin)
- CNTN1 (contactin 1)
- COL11A2 (collagen type XI alpha 2 chain)
- COL1A1 (collagen type I alpha 1 chain)
- COL1A2 (collagen type I alpha 2 chain)
- CYP2R1 (cytochrome P450 family 2 subfamily R member 1)
- CYP2W1 (cytochrome P450 family 2 subfamily W member 1)
- DERA (deoxyribose-phosphate aldolase)
- DICER1 (dicer 1, ribonuclease III)
- DPM2 (dolichyl-phosphate mannosyltransferase subunit 2, regulatory)
- DPYSL3 (dihydropyrimidinase like 3)
- DYNC1LI2 (dynein cytoplasmic 1 light intermediate chain 2)
- EDA (ectodysplasin A)
- EMC7 (ER membrane protein complex subunit 7)
- ENTREP3 (endosomal transmembrane epsin interactor 3)
- EP300 (EP300 lysine acetyltransferase)
- EPOR (erythropoietin receptor)
- ERGIC3 (ERGIC and golgi 3)
- ERLIN1 (ER lipid raft associated 1)
- FN1 (fibronectin 1)
- FOXC2 (forkhead box C2)
- GAPDH (glyceraldehyde-3-phosphate dehydrogenase)
- GGCX (gamma-glutamyl carboxylase)
- GINS3 (GINS complex subunit 3)
- GNAI3 (G protein subunit alpha i3)
- GOSR2 (golgi SNAP receptor complex member 2)
- GPC4 (glypican 4)
- GPR107 (G protein-coupled receptor 107)
- GRIK1 (glutamate ionotropic receptor kainate type subunit 1)
- GTPBP1 (GTP binding protein 1)
- HAUS5 (HAUS augmin like complex subunit 5)
- HEBP1 (heme binding protein 1)
- HEXIM1 (HEXIM P-TEFb complex subunit 1)
- HLF (HLF transcription factor, PAR bZIP family member)
- HLTF (helicase like transcription factor)
- HNF4G (hepatocyte nuclear factor 4 gamma)
- HNRNPM (heterogeneous nuclear ribonucleoprotein M)
- HOMER2 (homer scaffold protein 2)
- HSD17B11 (hydroxysteroid 17-beta dehydrogenase 11)
- HSP90B1 (heat shock protein 90 beta family member 1)
- HSPH1 (heat shock protein family H (Hsp110) member 1)
- IGHM (immunoglobulin heavy constant mu)
- ISYNA1 (inositol-3-phosphate synthase 1)
- ITGA4 (integrin subunit alpha 4)
- JUN (Jun proto-oncogene, AP-1 transcription factor subunit)
- KDM4A (lysine demethylase 4A)
- KHDRBS1 (KH RNA binding domain containing, signal transduction associated 1)
- LAP3 (leucine aminopeptidase 3)
- LOXL1 (lysyl oxidase like 1)
- LOXL2 (lysyl oxidase like 2)
- MAIP1 (matrix AAA peptidase interacting protein 1)
- MAP4K5 (mitogen-activated protein kinase kinase kinase kinase 5)
- MNAT1 (MNAT1 component of CDK activating kinase)
- MPIG6B (megakaryocyte and platelet inhibitory receptor G6b)
- NOTCH1 (notch receptor 1)
- NOX4 (NADPH oxidase 4)
- PHGDH (phosphoglycerate dehydrogenase)
- PHKB (phosphorylase kinase regulatory subunit beta)
- PKP3 (plakophilin 3)
- PNOC (prepronociceptin)
- POLD4 (DNA polymerase delta 4, accessory subunit)
- POU5F1P4 (POU class 5 homeobox 1 pseudogene 4)
- PPP1R9A (protein phosphatase 1 regulatory subunit 9A)
- PTK2B (protein tyrosine kinase 2 beta)
- PTMA (prothymosin alpha)
- RITA1 (RBPJ interacting and tubulin associated 1)
- RNGTT (RNA guanylyltransferase and 5'-phosphatase)
- S100A13 (S100 calcium binding protein A13)
- SOX11 (SRY-box transcription factor 11)
- STIMATE (STIM activating enhancer)
- TFPI (tissue factor pathway inhibitor)
- TGM2 (transglutaminase 2)
- TMEM258 (transmembrane protein 258)
- TNK2 (tyrosine kinase non receptor 2)
- UBE2C (ubiquitin conjugating enzyme E2 C)
- VAV3 (vav guanine nucleotide exchange factor 3)
- VWA7 (von Willebrand factor A domain containing 7)
- WASHC3 (WASH complex subunit 3)
- ZC3H7B (zinc finger CCCH-type containing 7B)
- ZNF586 (zinc finger protein 586)

Down-regulated or lower (70):
HSF1, CPNE6, FOXG1, HCN2, STAT5B, PSMG1, CDC42, ATP6V1F, BNIP3L, COPS7B, RPN1, ALDH7A1, GFI1B, SLC5A6, DDX3X, B4GALT4, CALM1, ASS1, RXYLT1, ALPL, ID4, PLEKHH3, SNTB2, SCRN1, KIF14,
LINC01565, DEGS1, PSME2, ARHGDIB, COPB2, HROB, EPB41L2, MRPL19, LINC00574, C2CD2, FERMT2, ACSBG1, GRK3, DLEC1, AURKA, ASB1, GFPT1, ALDH4A1, CTTN, DAXX, BRF2, ADAM5, DPP6, ARF1, DNAJB12,
KARS1, NUS1P3, SEC61A2, MTERF3, GABRE, PGRMC1, ANXA5, MAPKAPK2, COPE, PLSCR1, DLGAP1, ANK2, DTX2, NRAS, ATF1, RECK, BBLN, HNRNPH3, CCL5, IDH3G
